BRD-K21443215
Homo sapiens, Harmonizome dataset LINCS L1000 CMAP Chemical Perturbation Consensus Signatures

Set type: small molecule perturbation
Association: gene-small molecule associations by differential expression of gene following small molecule perturbation
Measurement: gene expression by L1000 assay

Increased expression (344):
PMM2, APOBEC1, SLC12A3, PCDHB1, CD1A, ZMAT4, DNAJC15, ZNF154, ACVR2B-AS1, PPP1R12B, TCTN1, LINC01260, ZIC3, PRDM14, CYP19A1, FGL2, CSF1R, KRTAP1-3, GKN1, PAX6, CAPN9, GRIN2A, MAGI1, HESX1, KRT38,
MS4A6A, MAPK10, EMC8, TRMT2B, PDHX, TRIM48, NECAB2, CNGA3, CD1B, GBA3, PIH1D1, SLC28A2, TYROBP, UBE3B, POU5F1B, TP53TG1, RAB6B, CADM3-AS1, DEFA5, ZNF189, SMPD3, RAB32, SPINK4, MZF1, KRT2,
GNA14, SLC13A2, CHST4, APBA1, SNRPN, GRIN2C, PCDH12, CD1E, NOP53, CD3G, NAIP, SH2D1A, GRM2, SSUH2, SEMA6D, ANXA10, NDUFB4, MT4, ARHGEF9, AIF1, ADAM20, OR7C2, EMCN, SNTG2, CYSLTR2,
HOXC11, MC4R, CHGB, RPA4, SCAND2P, HAT1, PROZ, HEBP2, ARAP2, KLF7, ESRRG, SIGLEC7, CROCCP3, CD3E, GSTA3, GZMM, PTPRO, MGP, ADPRH, CHST5, GSTCD, CORO1A, SLC5A7, OR10H3, ZBTB24,
RAMP2, NDST4, EZR, LHX6, SLC1A3, CA14, SULT4A1, FAIM, HAND2-AS1, SLC10A2, LYVE1, RPL19, SLC5A1, LAIR1, MMP13, KRT1, SATB1, GPR12, FZD4, NDFIP1, MCRS1, FCGBP, TRPV5, TAF7, TAS2R4,
WNT16, NUP160, HPGD, RNASE2, AGAP1, RNF44, SRP14, CHIC2, HTRA1, NFKB2, ANK2, CLDN17, B3GALT1, FYB1, ODAM, NT5M, CRYBA1, IVL, CNTNAP2, AGL, CBLIF, VIP, KBTBD11, KRT9, KIAA1614,
FGF2, CHRNA3, ABCD2, TAC3, SNX29, FCER1G, PDE1C, L1TD1, LINC00339, APLNR, ZC4H2, NUSAP1, LYST, LYZ, SLC30A3, TCF7, GPR52, WRNIP1, SPRING1, PDPN, ZCWPW1, STMN4, AGRP, SLC8B1, NEURL1,
ATP5PO, IMPG2, REL, CARMIL1, PTGES3, LTB, ARSF, BCL2L14, DSG1, CCSER2, MYL9, TNFRSF11A, STX2, PEX7, WBP11, DPPA4, SH3BGRL, RIMS2, YAP1, SSTR2, RBMS2, TOX, PNRC1, NHLH1, CD68,
HYAL4, BTF3P11, ATP5ME, PLEKHO1, TPT1, OR5I1, CFAP74, APOC1, CLCA1, MYO1E, FAM163A, IFNA7, AGPAT4, PTPRM, CHRNA9, PSME3IP1, LST1, ADAMDEC1, HNF4G, PXMP2, EGLN3, BIRC2, HOXA4, CFAP70, MYOZ3,
MOB3B, PCNT, CD200, GABRA4, FSD1, PHC3, SRGN, FAF2, GREB1L, MARCHF1, PHC1, NDST3, KCNJ5, ADM, LORICRIN, SLC39A1, DAB2, LIPF, UBE2K, COX5B, ADORA3, MYO7A, CCNC, UCN, RPL13,
TEX13B, PLCL1, ITGA7, CD86, TNFSF13, LDB2, HHIPL2, BMAL1, SCN3A, INHA, APOE, TPD52L2, CD5L, KLHL4, ZNF652, TACR2, RENBP, RNASE6, GRM3, LGI2, SCG5, IFNA14, TSHR, LAMA1, NEFM,
PANX1, NPTX1, RHOH, CRHR2, MEP1A, DIPK2B, CHGA, N4BP2L1, TAAR2, ABHD17B, ADAMTS6, ANXA13, NCK2, GDPD2, ACTC1, PTGDR2, SCN8A, SNX3, HEXA-AS1, CITED2, STRAP, DGCR5, TAS2R13, ATG13, RRH,
KCNMB1, ZNF506, HSD3B2, CRADD, GOLGA6A, DECR2, MIS12, PPP6C, CST1, GDNF, LCT, SLC14A2, NDUFAB1, ETV7, GOSR2, LUZP4, PRR34, SEPTIN4, TPK1, CRYBB1, PAM16, QPCTL, MYDGF, NR2E1, PDIA2,
PBLD, FBXW10B, SLC25A6, TAAR3P, TTC22, LY9, ZC3H7B, FSCN1, CD247, COMMD9, ZNF93, IL1R2, CIAO3, ATP1B2, NQO2, FRZB, MPPED2, SCD5, LYPLA1

Decreased expression (297):
PTDSS1, FEZ1, TRMT9B, LRPAP1, TCEAL4, MUC1, NUP93, ZCCHC24, LPGAT1, MRPL4, KCND2, EVI5, GDF11, SPAG1, FAM30A, NBN, APPBP2, PGM1, CDC123, ALDOC, SHCBP1, BMS1, CD19, AFG3L2, PHTF1,
PARP1, MAP4K5, PA2G4, RABGGTA, LGSN, PCYOX1L, SAE1, USP22, LXN, EIF4G3, INTS8, B3GAT3, DDB2, CPOX, VPS33B, THOC1, DHRS1, FOXA1, RABGAP1, CINP, ABCA3, LAMP1, PCYOX1, PELP1, DDX52,
SMARCE1, PTPN1, TBK1, TTC4, LSAMP, FBRS, CPSF4, SLFN12, TOP2A, ZNF460, MYO6, CDC25B, NUP133, FBL, RDH11, KLK3, TSPYL5, XRCC3, ANKRD27, POU3F4, SLC18A3, ANK1, LCOR, CTSD, MTERF3,
ARPC1B, FOXRED2, CCT7, XPO1, SLC38A12, ANXA7, ENOX2, SFTPD, STK3, SKA1, MMP16, CACNA1D, KIF3A, KLF3-AS1, EXOSC7, TRMT44, MYO5A, NIPAL3, LBR, AP1G2, CPNE3, PURA, TSPAN14, SGK1, RNF31,
ZNF155, RPL37A, ERMP1, AGO1, BLMH, NRDC, KDM1A, LAPTM4B, DLGAP1, SEMA3D, BST2, TRAPPC13, CPA1, GPSM2, PCDHA6, RPAP3, PLA2G1B, CETN3, HEATR6, ADCY3, TP53BP1, ESPL1, LPIN2, SRSF11, JAK1,
TP73, DHPS, PRKD1, TSEN34, CLSPN, LRPPRC, SOX12, CTRL, BCL2L2, CD22, MED4, SYNE3, MSMB, NSF, KLK2, HSD17B10, MBIP, ENO1, E2F3, GMPR2, NARS1, CCNE1, UNC119, TEX261, BTG2,
LAT2, ACTN4, MICA, BAHD1, GIPC1, PVR, SF3A1, MPZL1, HPS6, PIP4K2C, SEPTIN11, RALBP1, LRRC40, TOP3B, GRHL2, KIAA0586, SUPT16H, LDHA, GTPBP4, B4GALT2, STEAP1B, P2RY2, EIPR1, TYMS, KIN,
EMC2, POP4, COL8A1, CARM1, SLCO5A1, DRAP1, TMCO1, SEPTIN7, ARHGEF26, PNLIPRP1, NUCB2, ASCL1, SP140, VPREB1, SLC35F5, LMO7, KRT15, ZC2HC1A, MCM10, JAG2, SCRIB, FANCA, SLC36A1, PHACTR1, CEP192,
EI24, FGF23, MYH4, AP3M2, AATF, UBE4A, DIAPH1, RNF144A, TMPRSS2, EVC, NDST2, SCGB1A1, CEP250, SUZ12, IGLL1, NKX2-1, ME3, TM9SF2, CCND1, CGREF1, P2RX3, ELOVL5, CRLF3, INPP1, DHX29,
DIRAS3, MPI, STXBP3, EVPL, ADAM9, MYCBP2, AREG, TTC12, KIF2A, RPL7, GPR45, SBNO1, DYNC2LI1, NF2, XRCC1, TOMM40, ACOXL, GNB5, MOB1A, KIFBP, PFKM, HARS1, TARBP1, TXNRD1, KLHL36,
IL5, FLII, ICAM4, RHOG, OSBPL9, KPNA3, RBM23, ZPR1, LOXL1, PHF24, CDS2, MAGEB3, LTBP2, CELA3B, MAP1S, ORAI3, POLR3G, CA12, SLC39A4, GOSR1, BANK1, PXN, CNTRL, MAP1LC3C, DCLRE1C,
TMEM97, MFAP2, TONSL, HMHB1, TPP2, RBM42, COL16A1, MAP7D3, SUOX, RRAD, TPM1, RECQL4, PDIA5, E2F8, GTF2F2, KPNA1, GABRA3, EGLN2, FDFT1, ROCK2, IFT74, SLC1A5
